Set: Chromomycin-A3
Species: Homo sapiens
Database: Enrichr library LINCS L1000 Chem Pert Consensus Sigs
Set type: genes differentially expressed after treatment with a drug or compound
Resource: https://maayanlab.cloud/sigcom-lincs/#/Download

Up-regulated or higher (247):
SCP2, COL18A1, HSD17B4, FOLR1, BCAT1, SELENBP1, HNRNPH1, PCSK6, NEBL, ADA2, ITFG1, ADD3, MYCBP, REEP5, VCAN, STK38L, MSLN, UGT2B28, CFD, APLP1, MAP7, SEL1L3, L1CAM, ALCAM, IFITM1,
ATRAID, IL2RG, TM2D1, NMU, EML3, TMC6, DOCK1, NUDT21, NTS, LEF1, CYBRD1, PDGFD, RNF13, PYCR1, XPOT, PDE10A, ZNF532, CEMIP, HIP1, CYBA, GPM6A, SYNGR2, GPR37, PDLIM2, STT3A,
PLAUR, COL1A2, DYNLT3, CD302, CNPY3, SPG11, AQP3, GGH, KDELR3, LMAN1, COL6A2, FGFR3, FBN1, ACP6, ITGAV, STC1, RFX5, LRRC15, CTBS, PRAME, ASNS, CXADR, RAB40B, ABHD3, ANOS1,
BECN1, EGFL6, NNT, CXCL12, ADIPOR1, AGPAT1, ALDH5A1, MINK1, SORD, FAM8A1, ATP6AP1, PAM, UFM1, SCARB2, TSPAN8, CLU, PLPP2, LIMCH1, MFAP2, INHBA, HGF, VAMP7, WIPF1, MXRA5, SDHAF3,
CERS2, SPARC, LUM, NREP, ITPRID2, PSMB9, CTSV, ADCY7, POSTN, OGFOD3, MTA1, TKTL1, PCOLCE, CXCL8, IKZF1, FAR2, EFHD1, REC8, PLS3, GSTM3, GNG10, P3H2, TBCB, PSAT1, GALNT12,
ATP6V0B, VBP1, DAD1, MAGEA6, MAB21L2, PIP, GALNT7, ENOSF1, PPT1, COL11A1, FEZ2, SLPI, S100A7, NCSTN, SKP1, PRSS21, CDC50A, SSR1, ALDH2, GNAS, HMGN3, AEBP1, MAGEA12, MOXD1, SLC39A4,
ASPN, CTSC, COL6A3, PTGDS, ACADM, SERPINE2, DHCR24, PIGT, ABCA2, UBE2E3, PDE8A, SCG5, DMXL2, MRPL33, PRPS2, SH3YL1, S100A4, CCN2, VWA8, MRC2, QDPR, CYP27B1, SEMA3A, CKB, COL6A1,
ADI1, THY1, ANP32E, CYB561, TFDP1, COL9A3, DCTD, TFRC, PGGHG, FCGR3B, CILP, SLC11A2, POLR2I, PLAGL1, PDGFRA, BGN, CDH6, SLCO1B3, PRDX3, GCA, ACAA1, CFB, PODXL, METRN, GDI1,
DPYSL3, G0S2, MEIS1, CBR4, CTSZ, PIGK, TMEM45A, WLS, SUCLG2, ALAD, LRRC17, GALNT2, SOAT1, MAN2B2, COCH, SCG2, IFITM3, COL4A5, PLSCR4, TPD52, HEG1, SHTN1, ANAPC13, TLR4, HACD2,
KCNJ2, CFH, OSBPL9, THBS2, BLNK, IFT57, SERPING1, RGS13, UCHL1, COL3A1, RAPGEF5, KCNJ15, DNAJC10, LY75, OARD1, HLTF, STXBP2, FSTL1, RUBCNL, IFITM2, COL5A2, MAGEA3

Down-regulated or lower (249):
GDF15, MPRIP, SRC, TCAF1, CDK7, TOB2, SEC24B, AHNAK, CDCA4, CDKN1B, RMND1, MARCKS, ADNP, GPX2, SCAND1, TBPL1, IER5, ACBD3, HNMT, MEPCE, ZMIZ1, IMP3, PTPRN2, ATP1B1, WEE1,
TNFAIP8, PPM1D, TSPYL5, ZFP36L1, SORBS1, PSMG2, ASXL2, VGLL4, RIOK2, PLXNA2, APEX1, SMTN, KMT5B, TMEM11, KAT6A, ID2, ZCCHC2, IDI1, PACSIN2, OSER1, TUBB3, NET1, GREB1, BCR, NCOA4,
RSL1D1, APOB, USP22, RSBN1, RAP2A, KLF10, AVPI1, CDC25A, TUBB2A, DDIT4, BAG5, IER2, TIAM1, HSD17B2, SIX1, MYBPC1, RNF128, KEAP1, NUP50, RAB9A, PTEN, MAST4, NUP62, BAG3, GAREM1,
C1QA, ABCF3, CDC25B, IRS2, NSFL1C, VEZF1, PTRH2, SETD5, DEPP1, REG3A, NOL11, PPP1R12A, FEM1B, SERPINB2, ADAMTS5, PHF20, NCK1, BAIAP2, TFIP11, CCNA2, NAV2, TASOR2, AREG, AKR1C3, CANT1,
XBP1, MED17, SLC38A2, CCNB2, ZFP36L2, SLC6A14, RPS4Y1, PLN, PNMA1, CEBPB, RAPGEF2, CDC42EP3, WDR6, ZDHHC7, SNRK, CX3CR1, RAP2B, HPGD, CGRRF1, GRWD1, EPS8, FASTKD5, MRM3, IMPDH2, MYC,
PLIN2, SNX5, NR2F6, FERMT2, SLC24A3, NRIP1, TFAP2C, NFIL3, PCNA, SUV39H1, POP7, CLP1, TYW2, DNAJB1, AKR1C1, CHIC2, PLEKHF2, KCTD12, HSPB8, GPNMB, SPINK1, DPF2, TOMM70, PLK1, HSPA8,
NGDN, FOXO1, RRAGA, PUM1, BAMBI, QRSL1, YTHDF1, TAOK3, TXLNA, MAFB, AKAP12, CEBPA, RNMT, HSPA1A, BLCAP, KPNA2, GSPT2, NOP56, SMAD3, TIMM9, ZNF430, NFKBIA, TLE1, ARID4B, RBM15,
RPL36AL, RNASE1, NRN1, TNFRSF1A, CHERP, RRAGC, PLPP3, SLC61A1, SOX4, CSNK1A1, GEMIN4, PATZ1, ARF6, BTG1, AKR1B10, CDV3, RGS2, JMJD6, CRK, RNF139, FOXO3, PELO, RHOB, ATG101, INSIG1,
SEMA6A, SMAD1, KANK1, PFKP, OLFM1, CITED2, RPP38, CCNF, CDC20, EIF4ENIF1, CDKN1A, ZBTB16, FOXK2, TSKU, ABL1, LMNA, HMOX1, MRTFB, ZHX2, PID1, ARHGEF7, CDC42EP4, TENT5A, IER3, ZNF394,
FGFR1, DAPK1, FBL, TST, SMG8, DNTTIP2, HNRNPA1, TRAF3IP2, MSH6, RAE1, MRPS2, DUSP5, SLC25A6, AKR1C2, CRYBG1, NXT1, TIPARP, SMAD7, PDLIM5, MRPL46, NPY1R, HOXA5, MID1, LST1
